Econazole_NCI-H661
Homo sapiens, Harmonizome dataset Tahoe Therapeutics Tahoe 100M Perturbation Atlas

Econazole perturbation in NCI-H661 cell line (Tahoe Therapeutics)

Set type: drug perturbation
Association: gene-drug perturbation associations by differential expression of gene following drug perturbation
Measurement: gene expression by RNA-seq

Increased expression (100):
VIM PABPC1 HSP90AB1 HSPD1 TOP2A PTMA PEG10 HSP90AA1 CALR POTEF RPS16 RPS6 TMSB4X TPX2 NUCKS1 LDHA RPS2 HNRNPU NPM1 RPS12 SET TMSB10 EIF4G2 PFN1 RPLP1
YBX1 HNRNPA2B1 YWHAZ GAPDH RPS4X ARL6IP1 CENPF PA2G4 RAI1 SNX6 CCT6A ITGB1 SF3B1 CKAP2 FBL CANX PSMA6 EEF1A1 RPL12 ATP5F1B CFL2 EIF1 B2M UBA2 HNRNPDL
ACTG1 RACK1 KPNB1 EEF2 RPS19 RPL19 CITED2 PRKDC S100A10 RPLP0 ID2 MATR3 TOMM20 NFKBIA CXADR HMGB1 CCT5 EIF3A SUPT5H MKI67 AKAP9 RPL11 YES1 YWHAB PSMA7
RPS8 NOP58 NACA RPL5 CSDE1 VPS72 SFTPA2 SLC2A3 ZFR DSTN FKBP5 G2E3 RSRC2 HMGB2 NAP1L1 STAT3 TPM3 LBR EIF5B HNRNPH3 NOLC1 CAP1 CCNA2 RPL30 VAPA

Decreased expression (100):
- COL11A1 (collagen type XI alpha 1 chain)
- ERBB4 (erb-b2 receptor tyrosine kinase 4)
- CADM2 (cell adhesion molecule 2)
- CDH6 (cadherin 6)
- IMMP2L (inner mitochondrial membrane peptidase subunit 2)
- CTNNA2 (catenin alpha 2)
- PCLO (piccolo presynaptic cytomatrix protein)
- COL5A2 (collagen type V alpha 2 chain)
- ROBO1 (roundabout guidance receptor 1)
- ADGRV1 (adhesion G protein-coupled receptor V1)
- PCDH9 (protocadherin 9)
- CTNNA3 (catenin alpha 3)
- ADGRL2 (adhesion G protein-coupled receptor L2)
- HS3ST5 (heparan sulfate-glucosamine 3-sulfotransferase 5)
- RBMS3 (RNA binding motif single stranded interacting protein 3)
- TENM3 (teneurin transmembrane protein 3)
- CDH10 (cadherin 10)
- GPC3 (glypican 3)
- ITGAV (integrin subunit alpha V)
- FNDC3B (fibronectin type III domain containing 3B)
- BACH2 (BACH transcriptional regulator 2)
- RAPGEF2 (Rap guanine nucleotide exchange factor 2)
- KCTD16 (potassium channel tetramerization domain containing 16)
- PARD3B (par-3 family cell polarity regulator beta)
- HMCN1 (hemicentin 1)
- RAD51B (RAD51 paralog B)
- SEMA3A (semaphorin 3A)
- BMPR1A (bone morphogenetic protein receptor type 1A)
- HCN1 (hyperpolarization activated cyclic nucleotide gated potassium channel 1)
- LRRC4C (leucine rich repeat containing 4C)
- SAMD4A (sterile alpha motif domain containing 4A)
- PRELID2 (PRELI domain containing 2)
- MYO10 (myosin X)
- UACA (uveal autoantigen with coiled-coil domains and ankyrin repeats)
- VPS13B (vacuolar protein sorting 13 homolog B)
- ZEB2 (zinc finger E-box binding homeobox 2)
- SLIT2 (slit guidance ligand 2)
- DYRK1A (dual specificity tyrosine phosphorylation regulated kinase 1A)
- MED13L (mediator complex subunit 13L)
- PGAP1 (post-GPI attachment to proteins inositol deacylase 1)
- NEBL (nebulette)
- DDAH1 (dimethylarginine dimethylaminohydrolase 1)
- RERE (arginine-glutamic acid dipeptide repeats)
- NHSL1 (NHS like 1)
- HDAC9 (histone deacetylase 9)
- MAML2 (mastermind like transcriptional coactivator 2)
- SIPA1L3 (signal induced proliferation associated 1 like 3)
- TMTC2 (transmembrane O-mannosyltransferase targeting cadherins 2)
- SHROOM3 (shroom family member 3)
- TRPS1 (transcriptional repressor GATA binding 1)
- GALNTL6 (polypeptide N-acetylgalactosaminyltransferase like 6)
- PHIP (PHIP subunit of CUL4-Ring ligase complex)
- RBM20 (RNA binding motif protein 20)
- SMG1 (SMG1 nonsense mediated mRNA decay associated PI3K related kinase)
- DOCK5 (dedicator of cytokinesis 5)
- MLLT10 (MLLT10 histone lysine methyltransferase DOT1L cofactor)
- NTM (neurotrimin)
- PRKD1 (protein kinase D1)
- TTC28 (tetratricopeptide repeat domain 28)
- NCAM2 (neural cell adhesion molecule 2)
- TBL1X (transducin beta like 1 X-linked)
- MPG (N-methylpurine DNA glycosylase)
- HS6ST2 (heparan sulfate 6-O-sulfotransferase 2)
- TNRC6B (trinucleotide repeat containing adaptor 6B)
- CSMD3 (CUB and Sushi multiple domains 3)
- TOX (thymocyte selection associated high mobility group box)
- GULP1 (GULP PTB domain containing engulfment adaptor 1)
- RASAL2 (RAS protein activator like 2)
- ANK2 (ankyrin 2)
- NPAS3 (neuronal PAS domain protein 3)
- RALGAPA1 (Ral GTPase activating protein catalytic subunit alpha 1)
- ANKRD33B (ankyrin repeat domain 33B)
- PRR16 (proline rich 16)
- MBD5 (methyl-CpG binding domain protein 5)
- SMYD3 (SET and MYND domain containing 3)
- BRWD1 (bromodomain and WD repeat domain containing 1)
- CDH19 (cadherin 19)
- IGF2BP3 (insulin like growth factor 2 mRNA binding protein 3)
- CAMTA1 (calmodulin binding transcription activator 1)
- CUX1 (cut like homeobox 1)
- MED12L (mediator complex subunit 12L)
- ARID2 (AT-rich interaction domain 2)
- ATXN2 (ataxin 2)
- STRN3 (striatin 3)
- ADGRL3 (adhesion G protein-coupled receptor L3)
- PDE3A (phosphodiesterase 3A)
- METAP2 (methionyl aminopeptidase 2)
- PDGFC (platelet derived growth factor C)
- CHD1 (chromodomain helicase DNA binding protein 1)
- GSE1 (Gse1 coiled-coil protein)
- ZNF385D (zinc finger protein 385D)
- NCOR2 (nuclear receptor corepressor 2)
- ANKRD12 (ankyrin repeat domain 12)
- LPIN2 (lipin 2)
- TENM2 (teneurin transmembrane protein 2)
- PRTG (protogenin)
- KMT2E (lysine methyltransferase 2E (inactive))
- RCOR1 (REST corepressor 1)
- KDM3A (lysine demethylase 3A)
- ZNF638 (zinc finger protein 638)
